CPD003 PC3 6H-trichostatin a-10.0
Homo sapiens, Enrichr library LINCS L1000 Chem Pert

Set type: genes differentially expressed after treatment with a drug or compound
Resource: https://clue.io/

Up-regulated or higher (152):
DHRS12, CEACAM1, AMZ2, DCHS2, BMP15, WDR26, DAG1, APOE, ASS1, MAPKAPK5, BRCA2, MTERF3, EPHB2, SSBP2, C11orf71, CCNA2, NOTCH1, FAM53C, NREP, AMT, ASGR2, MELK, GRK6, AGRN, NAXD,
AKR1C1, GNB5, REX1BD, ZNF91, TAF7L, CTR9, CA5BP1, VWA7, ENPP1, TEDC2, CEACAM5, CCNA1, NRTN, EHMT1, EXOG, CNNM3, ATP1A1, CEP57, GRM1, CD6, COL18A1, CYLD, SBSPON, BNC2, DNAH3,
ECEL1, ARID1A, MAGEB2, CD3E, NRSN2, CA4, SKIC2, ACO2, GTF2H3, ZNF451, BPI, DHRS7, GOLGA1, CST8, COL1A1, EIF2D, ATP5MJ, ANXA11, CEP290, EPOR, ACSBG1, CIB2, CDKN2A, RAB27A, LAMA3,
ZNF586, ARIH1, NRG1, ASAP3, ARHGAP28, FAS, AVEN, APOD, CORIN, SLC35F6, CHMP4A, AP1S1, BABAM2, EDA, DRD1, GYG2, CUL4B, KIR3DL1, CXCR3, IGHM, PRCP, RETREG2, GNAI3, APPBP2, CPNE3,
DDR1, DCLK1, CEP72, APOC4, FBXO24, ADD3, HNRNPA3, BOLA1, AURKB, GADD45A, ETV5, DR1, ESRRA, CDC14B, HERC6, TFCP2, PROS1, AOX1, ASH1L, MPIG6B, HADHB, H2AZ2, CA12, LHFPL6, ALOX15,
NUP62, AP1S2, ARFIP2, UBE2C, EGF, HDAC6, PLS1, ARHGEF18, AURKA, CRISP1, DSG2, DDX52, CCDC144A, CYP3A43, FGG, PTK2B, CCDC59, ARL4D, LINC00588, GOLGB1, CHRDL1, TMEM97, TLL2, CCND1, CORO1A,
COL11A2, CDK10

Down-regulated or lower (81):
- CARD8 (caspase recruitment domain family member 8)
- IRF5 (interferon regulatory factor 5)
- PCMT1 (protein-L-isoaspartate (D-aspartate) O-methyltransferase)
- AAGAB (alpha and gamma adaptin binding protein)
- PLEKHH3 (pleckstrin homology, MyTH4 and FERM domain containing H3)
- OR2W1 (olfactory receptor family 2 subfamily W member 1)
- GNL3L (G protein nucleolar 3 like)
- IFNGR1 (interferon gamma receptor 1)
- ARID4B (AT-rich interaction domain 4B)
- RPN1 (ribophorin I)
- FHL2 (four and a half LIM domains 2)
- PPFIBP2 (PPFIB scaffold protein 2)
- BBIP1 (BBSome interacting protein 1)
- RBKS (ribokinase)
- HAVCR1 (hepatitis A virus cellular receptor 1)
- RERE (arginine-glutamic acid dipeptide repeats)
- TJP3 (tight junction protein 3)
- TSPAN4 (tetraspanin 4)
- GNAT1 (G protein subunit alpha transducin 1)
- ADSL (adenylosuccinate lyase)
- JMJD6 (jumonji domain containing 6, arginine demethylase and lysine hydroxylase)
- PLA2G2E (phospholipase A2 group IIE)
- MYO1F (myosin IF)
- LYRM1 (LYR motif containing 1)
- ARL2BP (ARF like GTPase 2 binding protein)
- ANK2 (ankyrin 2)
- PSMD2 (proteasome 26S subunit ubiquitin receptor, non-ATPase 2)
- HR44
- LSM14A (LSM14A mRNA processing body assembly factor)
- TBC1D1 (TBC1 domain family member 1)
- CNR1 (cannabinoid receptor 1)
- GAS2 (growth arrest specific 2)
- FBXW10B (F-box and WD repeat domain containing 10B)
- BHLHE40 (basic helix-loop-helix family member e40)
- KLRC3 (killer cell lectin like receptor C3)
- NUDT21 (nudix hydrolase 21)
- AKTIP (AKT interacting protein)
- IFNA14 (interferon alpha 14)
- FOXD3 (forkhead box D3)
- TXNRD1 (thioredoxin reductase 1)
- HYAL4 (hyaluronidase 4)
- CHRNA5 (cholinergic receptor nicotinic alpha 5 subunit)
- SH3BP5 (SH3 domain binding protein 5)
- GRIN1 (glutamate ionotropic receptor NMDA type subunit 1)
- BAHCC1 (BAH domain and coiled-coil containing 1)
- CGA (glycoprotein hormones, alpha polypeptide)
- G3BP1 (G3BP stress granule assembly factor 1)
- CENPQ (centromere protein Q)
- KNG1 (kininogen 1)
- ATP2A3 (ATPase sarcoplasmic/endoplasmic reticulum Ca2+ transporting 3)
- PLD1 (phospholipase D1)
- HHLA1 (HHLA1 neighbor of OC90)
- NISCH (nischarin)
- RECK (reversion inducing cysteine rich protein with kazal motifs)
- HK1 (hexokinase 1)
- OGT (O-linked N-acetylglucosamine (GlcNAc) transferase)
- EXOSC4 (exosome component 4)
- CYP2A7P1 (cytochrome P450 family 2 subfamily A member 7 pseudogene 1)
- HUNK (hormonally up-regulated Neu-associated kinase)
- RFX5 (regulatory factor X5)
- DTNA (dystrobrevin alpha)
- CHM (CHM Rab escort protein)
- PI3 (peptidase inhibitor 3)
- TM4SF1 (transmembrane 4 L six family member 1)
- NPAS2 (neuronal PAS domain protein 2)
- BECN1 (beclin 1)
- ATP2B1 (ATPase plasma membrane Ca2+ transporting 1)
- MARS1 (methionyl-tRNA synthetase 1)
- DMAC2 (distal membrane arm assembly component 2)
- IMPDH1 (inosine monophosphate dehydrogenase 1)
- PPP1CA (protein phosphatase 1 catalytic subunit alpha)
- DDX3X (DEAD-box helicase 3 X-linked)
- ACSBG1 (acyl-CoA synthetase bubblegum family member 1)
- TCERG1 (transcription elongation regulator 1)
- L1CAM (L1 cell adhesion molecule)
- TAF6 (TATA-box binding protein associated factor 6)
- ATP6V0A1 (ATPase H+ transporting V0 subunit a1)
- RAD50 (RAD50 double strand break repair protein)
- DMAC2L (distal membrane arm assembly component 2 like)
- FRMPD4 (FERM and PDZ domain containing 4)
- PAH (phenylalanine hydroxylase)
